Nefopam
Homo sapiens, Enrichr library LINCS L1000 Chem Pert Consensus Sigs

Set type: genes differentially expressed after treatment with a drug or compound
Resource: https://maayanlab.cloud/sigcom-lincs/#/Download

Up-regulated or higher (247):
ABLIM1 ACAD8 ACYP1 ADA ADD3 AGT AKR1B10 AKR1C3 AKR7A2 ANXA1 APOBEC3B ARHGDIB ARHGEF3 ARL3 ASCL1 ASPM ASRGL1 ATAD2 ATF3 AZIN1 BBOX1 BEX1 BUB1 CA2 CASP1
CASP10 CBFB CCK CD52 CDH2 CDO1 CEP55 CFH CHI3L2 CHL1 CIAO3 CLCA1 CLEC2B CMTM6 COL3A1 COMMD8 CRK CSPG5 CSTA CX3CR1 CXADR CXCL14 CYP4B1 DCAF10 DHRS9
DLD DLGAP5 DNTT DOK5 DSCC1 E2F2 EAF2 EDEM3 EDN3 EDNRB EMP1 ERAP1 ERAP2 FABP1 FABP5 FABP7 FAM107A FCGBP FERMT1 FLI1 FOXG1 FTO GABRP GFAP GGH
GIMAP4 GIMAP6 GIPC2 GLDC GMFG GOLT1B GPM6B GPRC5B GRAMD1C GTPBP8 HAT1 HCLS1 HEBP2 HEY2 HLA-B HMGCS2 HMMR HOPX HPF1 HPGD HSDL2 ICAM2 ID3 IFI16 IL10RB
INAVA IQGAP2 ITGAE ITGB1BP1 ITM2C KCNJ16 KCTD12 KHDRBS3 KIF14 KLF10 KLK10 KLK5 KRT1 KRT2 KRT5 LAPTM5 LCN2 LGALS1 LGALS4 LMO2 LMO4 LY6D LY6H LYPLA1 MAL
MAMLD1 MAPK13 MATN2 MBD2 ME2 MED6 MEF2C MELK MGP MKI67 MRPL39 MT1E MT1H MT1M MT1X MT3 MXRA5 NAE1 NAMPT NAT1 NBL1 NCALD NDC1 NEIL3 NES
NFIB NIP7 NRIP3 NTRK2 NUDT21 NUDT4 NUSAP1 OLFM1 OLFM4 PBK PBX1 PCDH9 PCK1 PCSK1 PDZK1 PELI1 PI3 PIPOX PLAT PLGRKT PLK1 PLPBP PLSCR1 PMP2 PODXL
POLE2 POP5 POSTN PRKAR2B PRKCQ PRKD3 PRPF4 PRR7 PSAT1 PSIP1 PTEN PTPRN2 PTPRZ1 PUF60 RAB11A RADX RARRES1 RBBP8 RBM34 RCBTB2 RFC3 RFC5 RNF128 RPS4Y1 RRM2
S100A8 SCGB1D2 SCGB2A1 SELENOP SHCBP1 SIRT3 SKA1 SLC15A2 SLC23A2 SLC26A2 SLC26A3 SLC9A6 SLPI SNAP25 SNX10 SOX10 SPA17 SPARC SPARCL1 SPC25 SPINK1 SPON1 SPRY1 SRSF6 SSBP2
STEAP1 STK10 STK17A SUB1 TLR4 TMEM100 TMEM14A TNFSF10 TOB1 TPM4 TRIB2 TSPAN7 TTF1 TUBB2A TYRP1 UBE2G2 VNN1 VSNL1 VTCN1 WWTR1 ZFP36L2 ZNF395

Down-regulated or lower (243):
CST1 SERPING1 SELENBP1 TENT4A ABCC5 COL15A1 MN1 PLK2 FZD2 SECISBP2L EIF2AK1 TNFRSF12A TGFBI ATP9A PLCB4 TBC1D9 COMT PKM SPINT1 NETO2 STOM DENND5A COCH ATP6V0E1 TMEM43
PPP2R3A TNC MDK CREBL2 NPTN ARPP19 HLA-DQA1 SLC38A1 SIGLEC15 SLC31A2 CD40 DNAJB6 CKB CLGN BDKRB1 DLK1 SPATA20 CRLF1 CITED2 CST7 ELF4 ABCC3 MPO MEX3D HOXB6
GULP1 PGAM1 ADIPOR1 EML3 MYLK CDC34 ANK3 ARHGAP29 SPOCK1 FGG FSCN1 RNF167 MYO5C NUPR1 SOCS1 AMDHD2 PCP4 EPHA2 IGHMBP2 EIF3B OSBPL10 CD55 TIMP1 IKZF1 PLXND1
DEGS1 HSPA2 PNKP PPP1R3C LARP6 SLC6A8 KRT8 ITGB4 LPAR2 SLC2A1 MGLL MUC5B DEPTOR PENK CRISP3 GATA2 CTSL SMTN STK39 EYA1 BCL2L13 TSPAN4 VEGFC TPD52L1 CSNK2B
MX2 IL6 ENO1 BRD4 LITAF CYFIP2 CTSA LGALS3BP ENO2 BASP1 NR3C1 P3H2 KCNS3 HIC2 PRSS8 MOXD1 PCSK6 FNBP1L LIF RNASET2 COXFA4L2 SEMA4C ATP6V1E1 GADD45A MMP9
HLA-DPA1 GREM1 COMP CDCP1 ST6GALNAC2 ENPP2 CAVIN3 GPNMB CEACAM6 RBPMS MED15 PLXNB2 NRP1 ODC1 PACSIN2 CTSB ANTXR1 TRIO CYP1B1 FGF13 CCNG2 BAG2 DUSP2 AMIGO2 COL4A5
INHBA MCOLN1 C2CD5 S100A14 TGM2 AMOTL2 CUL1 HK2 TIMM9 UBE3C REC8 PLOD2 MLPH TENT5A PIEZO1 CTSW PHACTR2 HCFC1R1 SLC16A6 TNIP1 PRAME EIF1B PDE10A GOLGA8A FBXW4
IGF2BP3 ARHGEF2 MEIS2 EGF CCR7 TSPAN15 SUPV3L1 FAP GDF15 SLC7A8 IL7R TNFRSF11B GPR161 SPP1 PIP5K1A DUSP4 TOX3 LPCAT1 CHST2 CDK19 RHOD JUP HLA-DPB1 GSTT1 NVL
QSOX1 G6PD PRSS21 SMAD6 CNN1 HMOX1 SDC2 STC1 STK26 ZNF768 CERS2 KRT18 HEXA DOHH LIMCH1 ISG20 ADIPOR2 INPP4B JUNB HLA-DMA SEMA3B ALCAM AP5Z1 RAB40B P4HTM
DES TMEM158 KCNN4 SFTPB NAPA SEMA3C F5 SHB PSMB5 GTF2IRD1 HSPB8 IL1B GNAS GALNT7 IDO1 TRIB3 HSPG2 ZNF217
